cefprozil
Homo sapiens, Harmonizome dataset LINCS L1000 CMAP Chemical Perturbation Consensus Signatures

Set type: small molecule perturbation
Association: gene-small molecule associations by differential expression of gene following small molecule perturbation
Measurement: gene expression by L1000 assay

Increased expression (267):
UQCR11, NUBPL, ABHD18, ZNF277, TFB1M, SNRPD2, RPS21, COX11, CGRRF1, ZNF430, NDUFB3, MRPL40, UQCR10, RPP14, DYRK4, ATP5PO, NDUFA9, MUC2, CSRNP3, ATG12, SF3B5, MRPS11, SPATS2, NDUFC1, SMIM8,
SLC35E3, ELOB, SNHG20, MAPKAPK5-AS1, ACP1, ZNF652, MRPL52, SPATA7, EMC8, GDE1, TRNAU1AP, ZNF224, LIAS, MRPL34, MTF2, SDHD, LILRB4, ATP5PD, NDUFB4, APRT, LYRM2, RXYLT1, CRADD, RPS14P3, ZNF576,
ATP6V1G1, GTPBP8, GATC, VEZT, UEVLD, FIS1, CKS2, COX7B, TIMM10, DSN1, CRYGD, TSFM, COX5B, POLR2J, IQGAP2, IL18, WASHC3, KCNJ8, PNRC1, BBS7, FKBP14, GUSBP3, UQCRC2, ORC4, ZBTB25,
RAD51AP1, ITGB3BP, MRPL46, SKIC8, MRPS33, RABEPK, EMC9, RCN2, TRMT2B, ACTR5, FAABTP, LEPROT, NEDD8, BTBD1, NME6, CENPX, AKIRIN1, PARD6A, NDUFA7, SDHAF3, REPS1, LRRC37A3, GRM3, ASNSD1, IFT52,
MYCBP, SREK1IP1, NDUFAB1, GPN3, TSPAN31, HMMR, TZMP1, IDH2, EFCAB11, PIGH, RPL17, ATP5MG, NDUFB7, MRPL57, PTGDR2, PRIM1, RPS15A, BLNK, TIMM8B, PPIC, C19orf53, PMS2P3, PDE6D, TEFM, CRBN,
WDR76, TPMT, TSPAN6, MAPKAPK5, ING4, ADAM17, PTCD3, TRAPPC2L, HPRT1, GCG, TUBD1, RPL36, ADPRM, MED18, ARL1, SMURF2, RAB31, NDUFA3, RPAIN, NEURL1, CHST5, COPE, DCK, SLC8B1, GID8,
OXSM, CDKN3, CXADR, CYP20A1, PEX3, DNTT, MPG, MAGT1, EIF3I, BMP2K, KIF18A, ABHD17B, SNRNP25, RPL27, MGAT4A, SLC25A12, SNAP29, CNIH1, H2AC25, WNT8B, YAF2, NDUFS4, DEF8, PIN4, ZSCAN5A,
WDR45B, ZNF124, CALML4, SNAPC3, PRRG4, NSUN3, MRPS22, CFAP20, POLR2L, FDX1, RMND1, LYL1, TIGAR, IMPG2, COMMD8, COPS7A, RNF130, ETNK1, MRPL42, CPLX2, DPH5, NPIPB3, PXMP2, PDP1, TPRKB,
ZNHIT1, NDUFA1, RNF13, HTR1E, ATP5F1C, CD28, POLR2J2, BNIP1, KLF5, MTRF1, ADAMDEC1, POP7, ZNF426, PCLAF, METTL5, ATP5MC3, RAB20, TIMM13, TREM2, VTI1B, TCEAL9, NUP37, MTHFS, MRPL35, UQCRQ,
CATSPERB, H1-0, MRPS28, DHRS7B, NFE2L2, C8orf44, SMAD5, CCNC, ABCB1, NT5C2, ORC3, ENOX1, ATP5F1E, NDUFS7, SRI, FAM162A, RASGRP2, C12orf43, RNF128, EIF1AX, ACYP1, CARHSP1, PCCB, ARHGDIB, RNF14,
LLGL2, ATP5PF, GABARAPL2, DNAJC15, UBE2B, LSM7, ANAPC10, PFDN1, DLAT, TMEM184C, ATP5MJ, TM6SF1, IGFLR1, SLIRP, LINC00339, CCRL2, KLHL27

Decreased expression (206):
FEZ1, PXN, VOPP1, PLXNA1, CHST3, ASCC3, ARAF, AVL9, WWC3, TGOLN2, POGK, HNRNPU, ANP32E, IGFBP6, TENT4A, TATDN2, YLPM1, GOLGA3, MPRIP, FAM20B, PDS5A, METTL13, TAPBP, FAM168B, ITPR3,
RRBP1, AMOTL2, KRT14, HNRNPM, TMEM109, INPPL1, SLC20A1, SNED1, EHD1, ZNF638, STX6, PARVB, HDGF, IQCE, HNRNPH3, AP2A2, SYNE3, RBM10, SAFB, DENND4B, DHX9, APLP2, HBB, FLOT1, TFE3,
POU6F1, HNRNPA2B1, SSRP1, HSP90AB1, MAP3K4, RANBP2, EHMT2, FGD1, HTATSF1, TUG1, CBX1, SLC22A1, LAMP1, ARHGAP1, PLEKHA6, RBMY2FP, IGF2R, GCN1, CYP1B1, DLX6, SRRM2, NCSTN, IL3, MLPH, BGN,
CELSR2, CEP164, FBLN1, ADCY1, CFB, SYT13, SRD5A1, SF3B2, PRPF3, SLC6A9, ABCF1, TRIM26, LAMB2, MIER2, SRF, HCFC1, DVL3, FBXO7, ADD2, SERPINH1, SMARCA2, CDK2, GABBR2, EIF3B, PLAA,
TSBP1, CETP, CEMIP2, BAG6, IRX5, COL6A2, LCAT, FLNA, GYS2, PCSK7, GPR107, PRRC2B, MDC1, SPAG6, ATP13A3, TNFRSF1B, SART1, CDC25B, F8, SEC16A, WWP2, AFF1, SEC14L1, SKIC2, MSL2,
ADARB1, GALNT10, EP400, EPB41L2, TSSK1B, PHF10, JAK1, CCNI, TPP1, CTSL, TBC1D13, UBAP2L, FUS, GBF1, GNL2, SERINC3, CUL7, IFNA1, PAK2, NUP50, CASS4, PLOD3, CIZ1, ZC3H11A, COL1A1,
DKC1, CA1, LGALS13, EIF4G1, MAP3K9, HNRNPD, CHD3, WNT5B, PARP1, TMEM97, CYP2C19, PLXNB2, OBSL1, STEAP3, SOX13, CYP3A43, AGPAT1, TM9SF2, MUC1, NCOR2, TEX261, CAMSAP2, OLFML3, LMNA, CHERP,
ATP1A1, EPRS1, ANKMY1, PRRC2A, PYGL, PRKCI, SAGE1, SF3A1, PRRC2C, UBTF, PORCN, PABPC1, ZNF532, MYO10, STATH, RSF1, DLX5, SF3B4, IQGAP1, KRTAP9-9, CPSF7, PCOLCE, PTPRU, VPS52, MDN1,
POU3F3, ZNF550, DCC, ITGB2, SIX2, EPHA2
